# ETS1 (DataSet_01_244)

Organism: Homo sapiens
Source: KnockTF
Method: differential expression after knockdown or knockout of a transcription factor or cofactor; direction is not given

Most changed genes, in the source's order (500):
FN1, ETS1, TNP1, DAB2IP, CNTNAP4, PRAG1, PGR, SLC51A, ID1, SIRPG, ATOH1, EEPD1, OPTC, ID2, ACKR3, KNCN, UNC5B, NANOS2, PROZ, ITGB7, S100B, PPDPFL, RGS18, RETN, ARHGAP25,
FAM186A, LIM2, NCR2, MYO1F, SLITRK6, GPA33, CTTN, CDA, TMEM121B, TSPAN15, FCRL5, NRXN2, UBXN10, MFAP4, PTGIR, RIMKLB, RPS6KA2, ABTB3, LOC340508, VPREB1, RFLNB, P4HA2, SLAMF7, RDH10, ZNF683,
PCDH8, KREMEN2, ZNF554, CFP, GPR68, PREX1, TMEM71, DACT2, BIN2, CHI3L2, ACTG2, HHLA2, CFAP53, CXCR5, NUDT7, TAMALIN, RGS1, HCST, SGSM3, ADGRG1, DOCK11, FAM30A, RNASE6, HTR6, SAR1B,
EPHA1, EGFL7, GPR65, NCR3, KCP, CARD6, IL17A, CCR9, GNLY, LOC100126784, ST6GALNAC1, CD84, TMEM192, TENT5C, FLJ45079, SMIM24, LAPTM5, PTPRU, ALOX5AP, PYGM, IL23A, PGPEP1L, ELP1, CTSW, TMEM204,
SLC3A1, DMPK, CIMIP6, TOP1MT, MAP1A, EGR1, RASSF4, TNF, GOLGA7B, SLC26A11, TK2, SYPL2, WFDC5, FRMD4A, LOC100144597, CRYGN, CERCAM, MYO7B, STING1, MYT1L, PTPRE, PECAM1, ATP7B, GADD45B, NOTCH3,
CD52, ARHGAP22, CD27, JDP2, LCT, LRFN1, ACTRT2, WNK2, DRC5, EVPLL, DIP2C, DEFA4, LTB, ABLIM1, C12orf75, RFTN1, HOMER3, SSC5D, GLI1, TFAP2E, ATP9A, COL4A6, SNTA1, RHOU, NR4A3,
IGLL1, AK3, TMEM40, LFNG, XCL1, EPHA4, RAG1, KCTD11, KANK2, PLCD4, TTC16, NIBAN2, PCA3, CNRIP1, YWHAH, TAPT1-AS1, AHNAK, NSG1, S100P, ETS2, PI4K2B, FRY, PHTF1, RFX8, GAS7,
BCL2A1, TTYH2, GABARAPL1, FAM110D, CTSH, GBP4, IRS1, TMEM158, TERT, ARRDC4, SLC26A2, LRRC2, FAM110C, MZB1, PPM1M, LPGAT1, ARMH1, PCGF5, CPNE5, PTGIS, RHPN1, BRME1, FGFR3, CCDC181, STK10,
SIDT1, LRRC38, CCR1, TRPM2, MSN, SNAPC2, GAS2L1, MGAT3, GPR18, TRAF3IP2, DMWD, SMAGP, NUDT15, ACP5, NRARP, UMODL1, PBXIP1, SUN2, SERTAD3, CD79B, KIFC2, ELL3, CCDC136, RILPL2, FRS3,
PCBP3, FLNA, DENND1C, ACOT4, SCARNA13, CAPN5, HYLS1, IKBKE, AKR1C3, NANOS1, PRRT2, LOC1720, TMEM154, CLSTN3, CYTH4, MEGF6, SLC35F3, LOC91450, SHQ1, NINJ1, PRAM1, DEPP1, TKFC, PGAP4, TNFRSF4,
RBBP4, PVRIG, TNFSF10, C16orf86, CD1A, CHRNA3, AKR1C4, NTAN1, P2RX4, TDRKH, PIK3CG, TECPR2, BIRC3, GPR183, NID2, ACADM, DISP2, CLIP2, MCEMP1, CCDC112, SIX5, IL16, SNAI3, GML, CYLD,
GVINP1, PDE6G, RNF13, CDH4, SCARNA16, GYPC, LOC390858, POLR3E, CCDC81, LY6G5B, FBLN5, CD1E, STX11, PJVK, SACK1G, ATP6AP1L, PELI1, REEP2, PGLYRP2, GLDC, EGLN3, NHSL1-AS1, ARF6, RUVBL2, LMNTD2,
KAZALD1, C17orf67, OPTN, TNS1, NPM2, WDFY4, MROH8, FUCA1, IFNL1, CD96, RAB11FIP4, FAR2, SLA, SALL2, C16orf54, SH2B2, HUS1B, HSD17B8, STAG3, ATP6V0A4, SKAP2, LRRC18, TNFRSF21, GNG2, OTOA,
PDLIM2, TESK2, TMEM87B, DLEU1, CD1B, ZNF607, ANTXR2, IPO11, CUX2, GABRR3, FGFBP3, SSRP1, GBP5, C5, MAGED1, LOC606724, RPGRIP1L, ACOX1, C16orf89, MYO5A, C1orf54, TMEM14EP, SLC39A4, PRR19, DBH,
SPNS2, MAP3K1, TRAF4, KIRREL2, PRR5L, TMEM41A, ALDH3B2, TMEM156, RGL2, FSTL3, TSHR, MCAM, JAML, BCAT2, SLC25A25, CD28, LIMD2, ANO6, TRAF1, H2AZ2, GYPE, SLC16A5, MMP25, GPR155, SLCO1A2,
ANKRD35, TFDP2, PPP4C, AZGP1, CCDC62, ATP6V1E2, GPR146, TSC22D3, ETV2, ACP7, TMEM50B, CHN2, SNX6, NTN5, LRGUK, PTPN13, GPC2, CTXN1, CMA1, MYLK2, LPXN, MTA3, GOLGA8EP, UQCC3, ATP2B4,
PPP1R16B, ARL6IP1, MSMB, SLC5A5, TBC1D10C, LINC03124, KIAA1549, CD68, SCAMP1, FOXA3, LOC389906, GDF11, IL4R, ANTXR1, MIR146A, ZNF512B, SPNS3, IDH3A, KY, SDCBP, HSPB1, TRPV5, SNAI2, P2RY10, GCAT,
STARD5, LAG3, MGC16703, IL7R, LRRC28, ANXA6, NHLRC4, OSBP2, ADTRP, C11orf21, DOK4, MAPK6, ITPKA, LOC100131176, ARL6IP6, JAKMIP1, GNB1, PLPPR2, NME4, RALGDS, SOX13, HCCAT5, NUDT8, KIFBP, KLF2,
IFT56, LARGE2, NT5DC2, VCF2, DTL, HIC1, PHETA2, HEY1, ARHGAP9, MSMP, PGM2L1, ADCY7, SHC4, ADGRE5, TTLL12, F12, PTPRC, CCDC146, MSRB3, ATOSA, DLG4, IAH1, SPN, SYDE1, FCMR,
SLC23A1, SPEM2, KCNJ5-AS1, CA11, GJC2, LOC284551, CHDH, CYB561, FAS, PDE9A, STX1A, PTP4A3, APOBEC3G, BAX, SCARF1, LOC728752, CYSTM1, CNR2, TBX21, ESR1, TFRC, CUL7, LRP11, HAPLN3, PITPNM2
